Gene set: glis2 17618285 kidney lof mouse gpl2897 gds2817
Species: Mus musculus
Database: Enrichr library TF-LOF Expression from GEO
Study: GDS2817
Set type: genes differentially expressed after knockdown, knockout, mutation or overexpression of the named gene
Resource: http://www.ncbi.nlm.nih.gov/geo/

Up-regulated or higher (913):
1110038F14Rik, 1110065F06Rik, 115088, 125018, 139074, 146008, 1500009L16Rik, 1700097M23Rik, 172067, 1810055G02Rik, 185066, 188053, 192059, 193067, 202038, 206102, 219034, 223075, 236009, 240037, 260112, 2610008E11Rik, 265104, 266027, 268084,
277105, 279087, 29043, 354088, 4930430O22Rik, 4930452A19Rik, 4930503E14Rik, 4933404O12Rik, 4933411B09Rik, 5730409E04Rik, 58091, 5830408B19Rik, 6230424C14Rik, 6530406A20Rik, 6820408C15Rik, 81045, 92100, 9930012K11Rik, A730070K21Rik, AA543186, AA789772, AA882256, Abca15, Abi3bp, ABP1,
Acaca, Acsbg1, Acta2, Actb, Acvrl1, Adam12, Adam15, Adamts2, Adamts5, Adamts7, Adamtsl4, Adcy7, Adcyap1r1, Afap1l2, Aff3, Aggf1, Ago1, Agpat4, Agrn, AI048075, AI429191, AI450582, AI467508, AI530538, AI550382,
AI552305, AI592287, AI592695, AI593491, AI849519, AIM1, AK033780, AK035034, AK039328, AK053543, AK054368, AK079001, Ak7, Akna, Akr1b8, Akt1, Aldh1a2, Aldh1a3, Aldh1a7, Alg8, Amigo2, Ano1, Antxr2, Anxa1, Anxa2,
Anxa3, Anxa6, Ap1s2, Appbp2, Aqp4, Arap1, Arhgap22, Arhgap4, Arhgef4, Arl15, Arl4c, Armc10, Armcx2, Armcx3, Armcx4, Arpc1b, Art4, Asns, Atf5, Atp1a2, AU022490, AV209437, AV317704, AW493924, AW743760,
B230217C12Rik, B4galt1, Basp1, Baz1a, BB043674, BB043789, BB077114, BB164360, BB179889, BB191941, BB229741, BB385477, BB442212, BB513799, Bbx, BC002230, BC005764, BC024984, BC028554, BC044771, Bcl10, Bcl2a1d, Bcl3, Bcor, BE447011,
BE630551, BE943982, BE946053, BE955828, BE984241, BE991962, Bex3, BF227786, BF319693, BF464716, BF721480, BG067064, BG068361, BG070143, BG919153, Bgn, BI217028, BI647308, BI990189, BI991369, Birc2, BM119376, BM119567, BM938277, BM941312,
Bmf, Bmp1, Bmp2, Bnip2, Borcs7, BQ556041, BQ938751, Bst2, Btbd3, Btbd7, BU700641, BU701606, BX529458, BY222247, BY348767, BY457927, BY645459, BY709238, BY741859, BY763872, C030027H14Rik, C1qa, C1qb, C1qtnf5, C1qtnf6,
C1ra, C1s2, C3, C3ar1, C79256, Ca13, CA328191, CA546536, Cactin, Cand1, Caprin2, Carhsp1, Casp12, Casp2, Casp4, Cast, Cavin3, CB055727, CB201561, CB337931, CB841125, Cblb, Cblc, Ccdc102a, Ccdc12,
Ccdc120, Ccdc149, Ccdc80, Ccdc86, Ccl12, Ccl17, Ccn1, Ccn2, Ccn4, Ccnd2, Cd14, Cd2ap, Cd52, Cd68, Cd74, Cd9, Cd99, Cdc42ep1, Cdc42ep3, Cdk4, Cdkn1a, Cdkn1c, Cdkn2b, Cds2, Cdyl2,
Cerk, Cerox1, CF579130, CF579862, CF584187, Cfp, Ch25h, Chac1, Chkb, Chmp2a, Chn1, Chpf, Cidec, CK331295, CK372605, Ckap4, Cklf, Cks1b, CLCA4, Cldn1, Cldn4, Cldn7, Clec4b2, Clip3, Clmp,
Clu, Cmtm3, Cnksr3, Cnn1, Cnn2, Cnrip1, Col13a1, Col14a1, Col16a1, Col18a1, Col1a1, Col1a2, Col3a1, Col4a2, Col5a1, Col5a3, Col6a1, Col6a2, Col8a2, Colec12, Colgalt1, Cpe, Cpne2, Cpne7, Cpne8,
Cpt1c, Cpxm1, Crip1, Crip2, Crlf1, Crybg2, Csf2ra, Csrp1, Cst3, Ctsc, Cul7, Cx3cl1, Cxcl1, Cxcl14, Cxcl2, Cygb, Cyp1b1, Cyp4v3, D430019H16Rik, D630003M21Rik, D9Ertd292e, Dach1, Dact3, Dapl1, Dapp1,
Dbndd2, Dcaf5, Dcdc2a, Dcn, Des, Dgkb, Dkk3, Dlgap4, Dnajb4, Dnajc9, Dnmt1, Dnmt3b, Dock11, Dpf2, Draxin, Dubr, Dusp8, E130107B13Rik, E230029C05Rik, Ebi3, Edn1, Ednra, Efemp2, Efhd2, Egfl7,
Ehbp1l1, Ehd4, Eif1b, Eif4e3, Eif4ebp1, Eloa, Eml1, Emp2, Ercc1, Espn, Eva1b, Exoc6b, F3, Fam120a, Fam174b, Fat1, Fblim1, Fbln1, Fbn1, Fbxo42, Fbxo6, Fcer1g, Fcgr4, Fetub, Fgb,
Fgd3, Fgg, Fgr, Fhl2, Fhod1, Fkbp7, Flnb, Flot1, Flrt2, Fmnl2, Fn1, Foxd1, Foxn3, Fry, Frzb, Fxyd1, Fxyd5, Gas7, Gdf15, Gfpt1, Gfra2, Gli1, Glipr1, Glipr2, Glis2,
Gm11627, Gm15728, Gm17762, Gm20186, Gm5148, Gna15, Gnai2, Gng11, Gpc3, Gpr153, Gpr176, Gpr88, Gpx8, Grb10, Grhl1, Grk2, Grk5, Grn, Gsn, Gtf2h5, Gtf3c6, Gtpbp2, Guca1a, Guca2a, Gxylt2,
H13, H2-Aa, H2-Ab1, H2-D1, H2-DMa, H2-Eb1, H2-M9, Hacd4, Herc1, Heyl, Hjurp, Hk2, Hmgn3, Hnrnpll, Hoxc8, Hoxc9, Hpcal4, Hsd11b1, Hspb8, Htra3, Htt, Icam1, Ier5l, Ifi209, Ifitm1,
Ifitm3, Ift43, Igf2bp1, Igfbp2, Ighm, Ikbke, Il1rn, Il31, Impdh2, Inf2, Iqgap1, Irf9, Islr2, Isy1, Isyna1, Itgax, Itgb1bp2, Itih5, Itpkc, Jak2, Kcne1, Kcnh7, Kcnk6, Kctd11, Kdelr3,
Klf10, Klf5, Klf7, Klhdc1, Klhl26, Klhl6, Klk14, Klk1b16, Klrg2, Klrk1, Kmt5b, Kpna2, Kpnb1, Krt18, Krt20, Krt23, Krt5, Krtap3-3, Krtap4-16, Ktn1, Lacc1, Lad1, Lama5, Lamb3, Lamc3,
Lbh, Leprot, Lgals1, Lgals9, Lgalsl, Lgi2, Lgi4, LHFP, Lilrb4a, Litaf, Lmnb2, LOC100504651, LOC100862081, Lox, Loxl1, Loxl2, Loxl3, Lpar1, Lpcat1, Lrfn4, Lrrc4c, Lrrc75a, Lrrfip1, Lrrk1, Lsp1,
Lsr, Lst1, Ltbp2, Ltbp3, Ltbp4, Lxn, Ly6e, Ly86, Mad2l2, Maged2, Malat1, Man1c1, Map3k20, Map4, Map7d1, Mapk7, Marchf9, Marcks, Mast2, Matn2, Mboat1, Mcrip1, Med23, Meis1, Mettl1,
Mfap2, Mfap3, Mfap5, Mga, Mgp, Mideas, Mier2, Mir223hg, Mis18a, Misp, Mlxip, Mmd, Mmp14, Mmp2, Mmp7, Mphosph6, Mpzl1, Mrc2, Ms4a6b, Ms4a6c, Ms4a6d, Msl2, Mt2, Mtcl2, Muc1,
Mvp, Mybpc2, Myd88, Myl12a, Mylk, Myo18b, Myo9b, Myrfl, Naaa, Nans, Nasp, Nav1, Ncf2, Drg1, Nek6, Neurl3, Nexn, Nfam1, Nfix, Nfkb1, Nfkb2, Nfkbia, Niban1, Nifk, Nipal2,
Nlgn2, Nmt2, Nod1, Nostrin, Noxo1, Cnp, Nr4a3, Nrp1, Nrros, Nt5dc3, Nup188, Nupr1, Nxnl2, Oas2, Ogfr, Olfm2, Olfml3, Or56a3, Or5b99, Or8b3b, Orai2, Osbpl8, Oser1, Osmr, Otulinl,
P2ry6, P3h3, Pamr1, Panx1, Parp10, Parp9, Pcdh19, Pcolce, Pde2a, Pde6d, Pdgfa, Pdgfb, Pdgfra, Pdgfrb, Pdlim4, Pdlim7, Pea15a, Pear1, Pfkp, Pfn1, Phactr2, Phc2, Phf11a, Phip, Phlda3,
Pigz, Pik3r1, Pilra, Pirb, Pla2g15, Pla2r1, Plac8, Plcg2, Pld4, Plec, Plekhg2, Plekho1, Plekho2, Plp2, Plpp5, Plscr1, Pltp, Pmaip1, Pml, Postn, Ppm1a, Ppm1m, Ppp1cb, Ppp1r14a, Ppp1r3d,
Ppp1r9b, Pramel12, Prex1, Prickle2, Prkab2, Prkg2, Prmt2, Pros1, Psenen, Psmb10, Tep1, Ptgds, Ptgis, Ptn, Ptp4a3, Ptpn18, Ptpn7, Pwp2, Pxdn, Pmp22, Pygm, Pygo2, Rab15, Rab31, Rapgef4,
Raph1, Rarres2, Rasa3, Rasa4, Rassf1, Rassf6, Rbak, Rbfox2, Rbms3, Rcn1, Rcc2, Rcn3, Rcsd1, Rgs10, Rgs2, Rhoc, Rhog, Rhoq, Rhou, Rims2, Ripk3, Rlim, Rnase4, Rnf213, Rpl7,
Rps6ka6, Rrad, Rras, Rras2, Rrp15, Rspo1, Rtn4, Rtp4, Rusc1, S100a11, S100a13, S100a4, S100a6, S1pr2, Scarb2, Scn2b, Scrn1, Sdc1, Sdc3, Septin11, Septin4, Septin9, Serpina10, Serpina3f, Serpina3g,
Serpina3n, Serpinb6a, Serpinb6b, Serpinb6c, Serpinb9, Serpine2, Serping1, Sertad4, Setd1a, Sfrp1, Spp1, Sh3bgrl3, Sh3pxd2a, Sharpin, Shroom4, Siral2, Sirt6, Slamf9, Slc25a24, Slc29a1, Slc35e1, Slc35f6, Slc35g2, Slc7a6, Lat2,
Slco2a1, Slco4a1, Slit3, Smad2, Smarca4, Smarcb1, Smarce1, Smoc2, Smpdl3b, Smtnl2, Snai2, Snapc1, Sncaip, Sncg, Snrnp40, Sntg2, Snx1, Sobp, Sowahc, Sox12, Sp100, Sparc, Spink8, Spon1, Spon2,
Sprr1a, Sprr1b, Srgn, Ssh2, Ssx2ip, Stab1, Stard13, Stard3nl, Stbd1, Sting1, Stx6, Sulf1, Sun2, Synj2, Sytl2, Tacc1, Tacstd2, Tagln, Tcf12, Tcirg1, Tcl1b2, Tcp11l2, Tektl1, Tenm3, Tes,
Tgfb1, Tgfb1i1, Tgfb3, Thbs2, Thbs3, Thbs4, Timp1, Timp2, Tjp2, Tlr1, Tlr2, Tmem154, Tmem158, Tmem229b, Tmem45a, Tmem98, Tnc, Tnfrsf1a, Tnfrsf23, Tnip2, Tnni2, Tomm34, Tonsl, Tpm1, Tpm4,
Traf1, Traf3, Trafd1, Tram2, Trem2, Trerf1, Trex1, Trf, Tril, Trim28, Trim47, Tsc22d1, Tsc22d4, Tspan14, Tspan4, Tspan6, Tspan8, Tyk2, Tyrobp, Tyw5, Uba2, Ubald1, Ubd, Uchl1, Uckl1,
Unc93b1, Upp1, Urm1, Vars1, Vash1, Vat1, Vcf2, Vim, Vopp1, W12727, W61824, Wdfy1, Wdfy4, Wdr86, Wipf2, Wnt10a, Wrap53, Xkr6, Xrcc4, Ywhag, Ywhah, Zbp1, Zc3h12b, Zc3h4, Zc3hav1,
Zcchc24, Zfp217, Zfp423, Zfp46, Zfp532, Zfp580, Zfp935, Zfp979, Zmat3, Zmynd15, Znrd2, Zswim8, Zyx

Down-regulated or lower (395):
Cyp4a31 Proc BB529529 BF460939 BG297471 BC034090 Snx29 BY247566 273097 Thnsl2 Fbp1 176023 Ccdc121rt3 4930480E11Rik Cnot4 Hsd3b4 Ttc21a Or52e15 Glyat Cat Lrfn2 Rhov 216106 Odc1 Slc37a4
Bbof1 Ptprd Armh1 Mpv17l Vdac1 Cda BU847899 AK080559 Nlrp6 Ephx2 4833418N02Rik Slc67a1 Fam151a Fbxo22 BB485233 Folh1 AA388235 Mfap3l Hadh Atp5mk Mdn1 Timm29 AI452287 Osgepl1 Scp2
Gpd1 Smim24 CK618202 Ark2c Prodh Acaa1b Aadac Cmbl Acy1 Decr1 Kmo 319078 Haao Ifi202b Gabrg1 Miox Or6ae1 305021 BB480730 BB128550 Rab3il1 Mep1b Ocm Etfa Ndufa1
Or1e35 285080 Drc3 BF464947 BE979400 AI843843 Or52n2 Lmo4 Pla2g12a Macrod1 BC026585 Grid2 199058 BQ948717 Tysnd1 Gstz1 Sap18 H2-M11 Sigirr Cyp2j11 Ttc8 Pnpo 165066 Aph1a Rhobtb1
AI595079 Ccdc125 Ufm1 Vmn1r53 2410003L11Rik Hnf4a BY383502 BB442275 AA420381 Clec2e Kif19a Gys2 BE952483 Pecr Ca12 Wfdc15b Rnf182 Or51b6 AI317395 Lrrc66 Bnc2 Atp8b4 Sack1g Hdac10 BX513095
Acad9 Dlst Pipox Ndufa9 Agl Slc16a13 Hebp1 Gpr82 Gykl1 Enam Aldh6a1 Acat1 Ank3 Fmo1 Mab21l4 Ascc1 Tuba4a Spns2 Slc22a5 397008 Sord Atp10a Pgm2 BE985635 Tmem181c-ps
A430085C19 Or2d4 Sap30 Gm17455 Platr22 Ncs1 Rdh16 Erich6b Etfdh AI503726 D930030F02Rik Gm20337 BB726332 BB728775 Egf BM213973 Depdc7 AI447699 Pla2g4e A430078I02Rik Olfm3 Pdhb Tigd5 Tmbim6 Atad3a
Klhdc8a Pter C030017K20Rik Glod5 Vstm2a BE948552 Larp1b Chrm2 Art1 Nepn Tlcd4 Pah CB523763 BQ830178 AI586040 Abcg2 Hspg2 Sdhc BB084622 Thap7 Shox2 Bphl Fabp6 Ffar4 Slc29a3
Gm17597 Tmem86a Adck1 Stxbp5l Gm128 Tmem132a Lamp1 Wt1 Gcdh Afg3l2 BE991175 Tbc1d13 Rdh5 AV348037 Zfp799 Dse Bmp10 Frs3 Gemin8 BY733981 Sall2 Abat Fdx1 BQ552578 Sgk2
Sardh Ptprg Fabp3 Cisd1 Naprt Gvin3 Cyp2d12 Cryz A1cf Tmt1a Klhdc9 Pex7 Por AI666813 Chchd3 Acad11 Slc18a1 BB353000 Ehhadh Mc3r Lrrc8a Cyp2c23 Smpdl3a Adi1 Mettl15
Unc5c Apobec2 Mylk3 Auh Lrrc19 Slc6a12 Asl BB001466 Cideb Patj Ggct Vwa8 Hps5 156108 CF581000 BM939341 Galc 1700124L16Rik C2cd2l Adhfe1 Selenbp2 Pxmp4 149098 Hsd17b8 Slc17a3
Abhd3 BB103403 Acot2 Acox2 BY708811 H2ac18 Tcea3 5730403I07Rik Cfap90 Myo5a Tmem174 BE849863 Fgf9 Mpi Tprkb Slc43a1 302090 Ass1 Acss2 Psat1 H2bc6 Bckdha Slc5a9 F13b Alpl
Retsat AI452075 Slc25a33 Phf7 Aadat Btbd19 AI451504 Spp2 Ugt3a2 Klrg1 Mrps33 AI848602 D130060J10Rik Dhfr Or9k2 127107 Las1l Gm8801 BY735381 Ces1f Apom Calml4 Skint1 BI989802 Apoa2
Gnmt Rab3ip BC047995 Elmo1 Mcur1 BB064740 BX639901 Prdx5 Phldb2 Gm553 Nt5c1b CK329622 Atp8b3 BG070787 Iffo1 Slco1a6 Dcxr BB143586 Map3k15 Slc34a1 Aspa Tmem183a Mcpt8 AI117705 BB019804
Pramel4 BB261302 Phyh Asb9 Tmem38b Ndufaf1 Slc6a20a Cmtm2b AI464413 Hagh Spi16 BE914845 Ccdc91 Kxd1 Foxr2 Lrpap1 Krt15 Tcn2 Or5d18 Ano2 Aldh5a1 319066 Galnt11 BB634828 Sucnr1
Akr7a5 AW492721 Patz1 D630023F18Rik Prkcz Or7c70 AK079002 Mcfd2 Gucy1a2 Or52b3 Tmt1b Eci1 Ces1e Ugt3a1 Mmut Ccdc43 Ctso Aldh8a1 Cttn Fech
